Organism: Homo sapiens
Source: Enrichr library Sciplex Drug Perturbation Signatures 2025
Set type: genes differentially expressed after treatment with a drug or compound
Resource: https://jaspar.elixir.no/

Up-regulated or higher (500):
A1CF, ABCC4, ABTB3, ACBD5, ACLY, ACTG1, ACTN1, ACTR2, ADAM9, ADGRG6, AFG2A, AGR2, AHCTF1, AKAP13, AKR1B1, AKR1B10, AKR1C1, AKR1C2, AKR1C3, ALDH1A1, ALDH3A1, AMOTL1, ANKRD28, ANKRD44, ANXA2,
AP2S1, ARHGAP21, ARHGEF12, ARMC9, ARPC4-TTLL3, ASAP1, ATOSA, ATP1B1, ATP2B1, ATP2B4, ATP5F1A, ATP5F1B, ATP6V0A1, ATRX, ATXN10, ATXN2L, BABAM2, BAG6, BAZ2A, BCLAF1, BFAR, BORCS5, BRAF, BRCA1, BRWD1,
BUB1, CACNA2D1, CADM1, CALM1, CAMTA1, CANX, CAP1, CAPNS1, CBX3, CBX5, CCM2, CCT3, CD109, CD44, CD81, CD99L2, CDC25B, CDC42SE2, CDON, CELF1, CENPE, CENPP, CEP120, CERK, CHCHD3,
CKAP4, CLASP1, CLASRP, CLDN2, CLEC16A, CLIP1, CLPTM1, CLSTN1, CLTC, CNDP2, CNIH1, CNOT10, COA1, COL5A2, COMMD1, COPB1, COX6A1, COX7A2, COX8A, CPLX2, CPNE8, CST1, CTSA, CUL4B, CXXC5,
CYRIB, DCAF7, DCBLD1, DCBLD2, DCLK2, DDX24, DDX50, DENND5A, DENND5B, DGKD, DHX33, DIS3L2, DKK1, DLG1, DNA2, DNAJC5, DSPP, DST, EDA, EEF1D, EFTUD2, EHBP1, EIF1, EIF3A, EIF3I,
EIF4G1, EIF5AL1, ELAVL1, EMC7, ENO1, EP400, EPHB2, EPHX1, ERC2, ERCC6L2, ERN1, ETFA, EXOC4, EXOC6B, FADS2, FANCL, FBL, FBXO17, FBXO34, FCHSD2, FGGY, FHIP2A, FKBP3, FLNA, FLNB,
FLOT2, FLVCR1, FOXK1, FOXN2, FOXP1, FOXRED2, FRAS1, FTH1, FTL, FTO, FZR1, GALM, GALNT10, GALNT14, GAPDH, GART, GATAD2B, GCNT2, GGA2, GGCX, GJD3, GLG1, GNPDA1, GOLGB1, GOLPH3,
GOPC, GPX2, GRIN2B, GSPT1, GSTP1, GTF2E2, GTF3C1, GUCY1A2, H3-3B, HDAC7, HECTD1, HERC2, HMGXB4, HNF1A, HNRNPA1, HNRNPR, HNRNPU, HOOK3, HPS3, HSP90AA1, HSP90AB1, HSP90B1, HSPA5, HSPB1, HSPBP1,
HSPH1, IER5L, IGF1R, IGF2BP1, IGFBP3, IL13RA1, INO80, INO80E, IPO9, ITCH, ITFG1, ITGB1, ITM2B, ITPK1, KDELR1, KDM5C, KIAA1217, KIAA1549, KIF23, KIF2A, KLHL20, KPNA2, KPNB1, KRT18, KRT8,
KRT81, KYAT1, LAMA5, LAMB1, LARGE1, LCLAT1, LDAH, LDHA, LDLR, LGALS1, LGR4, LMNB1, LOC112694756, LONRF2, LPP, LRBA, LRP10, LRP5, LRP6, LRRC41, LRRFIP1, LYPLA1, MAGI3, MAML2, MAP2K3,
MAP3K14, MAPK8, MBD4, MCMBP, MED13, MED13L, MFHAS1, MMS22L, MORC4, MPHOSPH8, MRPL13, MRPS18B, MRPS34, MTCL2, MUC5AC, MVP, MYCBP2, MYL6, MYO18A, MZT2B, NAA25, NCAPD2, NCAPG2, NEDD9, NETO2,
NFIA, NFIB, NHSL1, NIN, NMT1, NOL10, NPLOC4, NPM1, NSD2, NUMA1, NUP160, PACSIN2, PALLD, PARD3, PAWR, PBX1, PBX3, PCED1B, PCNX2, PDE4B, PDE7B, PDE8A, PDLIM5, PGK1, PHGDH,
PIGL, PIGN, PKM, PLCE1, PLEKHA1, PLEKHA5, PLEKHA7, POLK, POLR2L, POM121, PON2, POTEF, PPM1G, PPP1CA, PPP3CA, PPP6R1, PPP6R3, PRDX5, PRKDC, PRNP, PRPF38B, PRPF40A, PRRC2C, PRTG, PSMC5,
PTBP1, PTEN, PTGES2, PTK2B, PTMA, PTMS, PTPN13, PTPN4, PTPRG, PTPRJ, PTPRM, PTRH2, QSER1, RABEP1, RABGAP1, RANBP2, RANBP9, RAPGEF2, RARS1, RBBP7, RBM20, RBMS1, RCOR1, RCOR3, RDX,
RESF1, RHOT1, RIOX2, RNASE3, RNF138, RNF43, RPL15, RPL18, RPL27, RPL30, RPL32, RPL34, RPL37, RPL37A, RPL38, RPL8, RPLP0, RPLP1, RPS18, RPS2, RPS21, RPS3, RPS4X, RPS8, RPS9,
RPSA, RRBP1, RRP7A, S100A11, S100A4, S100A6, SBF2, SCAF1, SCAF11, SCD, SEC24C, SEL1L, SELENOF, SETD5, SETDB1, SFXN1, SGCB, SGO2, SIK3, SIL1, SLC12A2, SLC25A13, SLC2A6, SLC31A1, SLC35F3,
SLC35F6, SLC39A10, SLC39A8, SLC7A5, SLU7, SMARCA1, SMARCA4, SND1, SNRPA, SNRPB, SNTB1, SNX17, SOCS6, SPATS2, SPIDR, SPRED2, SPTAN1, SPTBN1, SRBD1, SRC, SRPK2, SRRM1, SSRP1, STAU1, STK35,
STX5, STXBP4, SUMO2, TACC3, TANGO6, TBC1D14, TBC1D5, TBCD, TBX18, TECPR1, TET3, TFAP2A, TFCP2, TFDP2, TFE3, TFRC, TGOLN2, THADA, TIMCC, TKT, TLR6, TM7SF3, TM9SF2, TMCO1, TMEM101,
TMEM120B, TMEM51, TMSB10, TMX1, TNPO3, TOP1, TPI1, TPX2, TRAM1, TRAPPC12, TRIM28, TRIM56, TRIO, TRIP11, TSC2, TTC19, TTC28, TUSC3, UBA52, UBE2D3, UBE2E2, UBE2G1, UBE3C, UBE4B, UBL4A,
ULK2, UQCRQ, USP45, USP54, VDAC2, VKORC1L1, VPS54, WASF2, WNK1, WWP2, XPO4, YIF1A, YIPF4, YME1L1, YWHAZ, ZC3H3, ZEB1, ZFAND5, ZNF160, ZNF346, ZNF367, ZNF592, ZNF652, ZNF75A, ZNF787

Down-regulated or lower (499):
ABCC2, ABCC3, ABCD3, ABTB2, ACBD3, ACIN1, ACTN4, ACVR1, ACYP2, ADAR, AFF4, AGFG1, AHCYL2, AK1, AKAP12, AKAP9, ALCAM, ANAPC5, ANKFY1, ANKIB1, ANKMY1, ANKRD17, ANKRD27, ANKS1A, ANXA1,
APP, ARHGAP18, ARHGAP24, ARHGAP5, ARHGEF11, ARHGEF2, ARID1B, ARID2, ARIH1, ARIH2, ARL15, ARL8B, ASCC1, ASCC2, ASPM, ATAD2B, ATG7, ATIC, ATM, ATP1B3, ATP2A2, ATP5MC2, B4GALT5, BAIAP2L1, BASP1,
BAZ2B, BCAS3, BCL2L13, BICC1, BLTP3B, BMPR1A, BMPR2, BOD1L1, BRD4, BRWD3, BTBD7, BTF3L4, C2CD3, CA12, CACNA1D, CALD1, CALR, CAMK2N1, CAPZB, CARNMT1, CATSPERB, CCDC57, CDC123, CDC42BPA, CDK19,
CDK5RAP2, CDR2, CEP112, CEP350, CEP85, CEP85L, CERS6, CERT1, CFH, CHST11, CIP2A, CLINT1, CMSS1, CNKSR3, CNNM2, CNOT11, CNST, CNTN1, CNTNAP3, CNTNAP3B, COL4A4, CPEB4, CPLANE1, CRIM1, CRLF3,
CRTC3, CSPP1, CSTPP1, CTBP2, CTCF, CTNNA1, CTSD, CUEDC1, CUTC, CUX1, DAPK1, DDX5, DENND4A, DHRS3, DHX34, DIAPH3, DIPK1A, DLGAP3, DLGAP4, DNAAF9, DNAJC1, DNAJC22, DOCK10, DOCK5, DPYD,
ECHDC1, EIF2AK2, EIF4G3, ELF2, ELMO1, ELMOD3, EPB41L1, EPS8, ERMP1, ERRFI1, ESYT2, ETNK1, ETV6, EVA1C, EXOC1, FAM161A, FAM168A, FAM168B, FAM222B, FARP1, FARS2, FBXL20, FBXW11, FCGBP, FER,
FGD6, FGG, FILIP1, FMN1, FOXK2, FPGS, FRMD4A, FUT8, GALNT2, GBE1, GCLM, GCNT3, GDF15, GDNF, GEN1, GIGYF2, GNB1, GNB5, GON4L, GPATCH1, GPATCH2L, GPBP1, GPC6, GPCPD1, GPRC5A,
GRB10, GRB14, GRIN2D, GSE1, GYS1, HACD2, HADHA, HEATR5A, HERC1, HERC4, HIF1A, HIP1, HIPK2, HM13, HNRNPUL1, HP1BP3, IBTK, IGBP1, IGFBP4, IMMP2L, IPO11, IPO7, IQCJ-SCHIP1, IREB2, IRS1,
IRS2, JAG1, JAK1, JMJD1C, JUP, KCNJ14, KIAA1958, KIF13B, KIF3B, KIF4A, KIF5B, KIFC3, KLF12, KLF13, KMT2A, KPNA6, LASP1, LEO1, LGALS3BP, LIMCH1, LIMS1, LITAF, LNX1, LPGAT1, LRMDA,
LRRC23, LRRK2, LTBP3, LTO1, LUC7L, LUC7L3, LURAP1L, MAGED1, MAGT1, MAML3, MAP4, MAP4K3, MAP7, MAPKAP1, MARK3, MBD5, MCM9, MDM2, MEF2D, MEGF9, METTL16, MGLL, MICU1, MIPOL1, MKLN1,
MORF4L2, MPRIP, MRTFA, MTHFD1L, MTUS1, MYADM, MYO19, MYO1D, MYO9A, MYOF, MZF1, N4BP2L2, NAMPT, NBAS, NBEA, NDEL1, NEDD4, NEK9, NF2, NFAT5, NFATC2IP, NOL3, NOSTRIN, NPAS2, NQO1,
NRCAM, NRIP1, NSD3, NT5C2, NT5C3A, NUBPL, NUP98, OGA, OPHN1, OSBPL8, OSGIN2, PA2G4, PACS1, PAN3, PAPPA, PAPSS2, PARD3B, PARP4, PATJ, PAXIP1, PCDH9, PCDHB16, PCNX4, PDCD4, PDE4D,
PDE8B, PDSS2, PER2, PHKB, PHTF1, PI4KA, PICALM, PIK3CB, PLCB1, PLCB4, PLEKHH2, PLOD2, PMEPA1, PNPT1, POM121C, PPFIBP1, PPP1R12B, PPP2R2C, PPP4R3A, PRKAG1, PRKCSH, PRPF8, PRRC2B, PSEN1, PSMA5,
PTGR1, PTK2, PTP4A1, PTP4A2, PTPN12, PXDN, QKI, QRICH1, QTMAN, RAB2A, RAB3GAP2, RACK1, RAD18, RAI14, RALGAPA1, RALGAPB, RAP1GAP2, RAPGEF1, RAPH1, RARRES1, RBBP8, RBFOX3, RBM47, RBM6, RBPMS,
RFX7, RHOA, RHOF, RHPN2, RIMKLB, RIOK3, RNF213, RNF24, RNF38, RNGTT, ROBO1, RPL3, RPL35, RPS5, RRN3, RRP12, SANBR, SCFD1, SCYL2, SEC11A, SEC23A, SEC31A, SEMA3C, SEPTIN9, SERINC3,
SESN2, SFSWAP, SH3RF1, SHANK2, SIRT7, SKIL, SLC16A4, SLC23A1, SLC25A2, SLC2A3, SLC30A7, SLC35B4, SLC3A2, SLC6A4, SLTM, SMAD2, SMAD3, SMARCC1, SMC6, SMG1, SMU1, SMURF2, SNRNP70, SNW1, SNX5,
SOS1, SPATA6L, SQSTM1, SREBF2, SRFBP1, SSH2, ST6GAL2, STAT3, STIL, STIP1, STT3B, STYXL1, SUCLG2, SUPT3H, SVIL, SYMPK, SYT1, TACC2, TAF2, TANC1, TANK, TASOR2, TBC1D22A, TBL1X, TCF12,
TENT4B, TGFBR2, THEM4, THOC2, THRB, THSD4, THSD7A, TLK2, TLN2, TM9SF3, TMED10, TMEM223, TMEM65, TMOD3, TNPO1, TNRC6B, TNS4, TOMM20, TOP2A, TOP3A, TRERF1, TRPC1, TRPM7, TRUB2, TSC22D1,
TSG101, TSPAN14, TTC6, TUBA1C, TUBD1, TXNRD1, UBAP1, UBE2B, UBE2D2, UBE2E1, UBE2Z, UBN2, UGDH, USP14, USP3, USP32, USP37, USP53, USP7, USP9X, UTRN, VEZT, VMP1, VPS36, VPS53,
VRK1, VWA8, WWC1, WWOX, WWTR1, XPR1, YBX3, YWHAE, YWHAQ, ZBTB20, ZBTB4, ZFAND6, ZFR, ZFYVE1, ZMIZ1, ZNF280D, ZNF33A, ZNF43, ZNF609, ZNF638, ZNRF1, ZRANB3, ZSWIM6, ZSWIM7

Gene set: A549 CLEVUDINE 100NM 24H
